Organism: Homo sapiens
Source: Enrichr library RNAseq Automatic GEO Signatures Human
Set type: genes differentially expressed between conditions of a GEO RNA-seq study

Up-regulated or higher (250):
USP2 ITGA7 IL16 PLG TMC3 SYDE1 RP11-544M22.13 ASPHD1 SMPDL3B SCUBE3 VWA5B2 TM4SF20 RPL13AP5 TCTA FRMPD2 RP11-561B11.2 PGM1 BNIP3 PLCD1 AKR1B1 TTC6 PRRT1 CTC-281F24.3 CCDC81 CYFIP2
KLC4 IFNLR1 CCR10 PINK1 PTPN14 ABTB1 PPP2R5B IGFBP4 PRICKLE4 CHST4 CCDC184 PGPEP1 CDHR4 SAMD14 PIP5KL1 GSTM2 ESRP2 SLC38A3 RPS6KA1 PCDHGA6 RAET1G SSMEM1 KRT15 ST8SIA5 THBS3
RP11-599B13.6 GPR68 VWA3B PTGER1 DCSTAMP PFKFB4 TBX19 HSF4 EFEMP2 SYT7 NAGS RIPOR3 ABCC6 ABC14-864958H18.2 FSD1 PNPLA6 HYAL3 PCDHGB2 DOK5 MS4A7 AP000350.10 A1BG RP11-468E2.1 NUP210 VPS37D
PODNL1 KPNA6 CLSTN3 PCDHGB1 MRGPRF APOA5 PRRG2 CCDC141 RAB3B PAK6 PMEL RP11-949J7.8 AC004813.1 SPAG4 CRIP2 PCDHGA4 TMEM8B PLPP7 MAPKAPK2 SLC11A1 RP11-305M3.2 CTD-2521M24.4 RGL2 BCL2L1 RP11-346I3.2
PCSK4 SLC25A45 TSGA10IP RP11-196G11.1 RDH5 ESPN HILPDA AIF1L RND2 APBB1 TFF2 COLQ AF011889.5 MDK FOS PCDHB17P HDAC5 ZNF578 NLRP3 ANGPTL4 FLNC ABCA7 PTPRF PAOX STUM
LDHD SLC2A11 RP11-566K11.2 TNFRSF25 DDX55P1 ITGB7 TRIM73 SFRP4 NTRK1 ACTN3 OLFML3 CFAP161 AMY2B ADAP1 FCGRT SLC44A3-AS1 POLD4 PTK2B C14orf132 MCAM WBP1 LDOC1 VAMP8 PDK2 YPEL1
TNFSF13 RRAGA TM7SF2 CTB-167G5.6 RAB43 STAC2 HOXC5 HCK SULT1C3 IGFL3 MAGIX CMBL RP4-539M6.19 HIPK4 EFNA3 ZC3H12D CTC-429P9.4 ZP1 FAHD2B CRACR2B SEMA7A ODAD3 CUBN GCSAM TMEM255B
LMNTD2 RP11-402P6.9 EPS8L2 TNFRSF17 FBXO2 ADARB2 ATP1B4 SLC25A42 CTC-435M10.3 TNFRSF10C KCNE2 ZMAT3 HSPA6 AGMO UNC119 MMP25 AL513122.1 SLC26A9 RHOF CTSF BAALC RHD CES4A MST1L RAPSN
PCDHGC5 DLEC1 TMEM9 RP11-452G18.2 RP11-302B13.5 PRR5L ATP7B NANOS3 PPFIA3 RINL MIEF2 SLC16A3 MTUS2 PLEKHB1 PATJ NFATC4 BCL2A1 TCL1A SHE SERTAD3 LAYN PDK3 IGFL2 NACAD CAPN3
ANKRD37 AC004076.7 PTGS2 RHBDL1 MST1 DUXAP9 CSNK1E MPI CMB9-22P13.1 BTBD16 APLP1 DHRS13 GS1-259H13.13 PHLDA3 FDXR B3GALT4 H3C9P STXBP2 CA11 RIMKLA SULT1A4 CPXM2 TRPT1 EXTL1 CLCN3P1

Down-regulated or lower (250):
TXLNGY, SCMH1, SERPINA12, UBE2D1, CPAP, ZNF449, FKBP5, RP11-325O24.5, PSG9, PSAT1, MELTF, TCFL5, CCDC138, ZNF474, BMPR1B, BLZF1, TMPO, MKI67, ACBD6, PMP22, HMGCS1, SCYL3, LYPD6, TRIML2, MYO18B,
DNA2, GGACT, HTRA1, GALNT7, NPM1P27, SPTSSA, FARP1, BLM, ALOX5AP, MYO16, KLHDC7B, ADRA2A, ESCO2, PRMT3, OSCAR, HMGN3, APCDD1L, CADM1, FIRRM, RP11-777B9.5, CHST1, SFRP2, SNX16, PALMD, C10orf55,
TMEM131L, HGSNAT, GPATCH4, EIF1AY, RP11-512M8.5, UCHL5, TIPIN, DIRC3, ZNF564, KCNJ12, FNDC5, CTD-2369P2.12, CEACAMP10, CEP55, HLCS, KIF23, SLC24A3, MCM10, SNAPC1, EAF2, ROCK1P1, BAG2, KITLG, B3GALNT1, ITK,
AMIGO2, FAM111B, PKD1P5, SEPTIN7P2, B4GALNT1, RASGRF2, BEAN1, CDH26, HMGB1P5, UTY, RFC3, CCDC181, F2RL2, METTL18, PMFBP1, B3GNT5, TSEN15, FIGNL1, PBDC1, KATNAL2, CEACAM21, FOXRED2, PRR9, ISM1, FOXF1,
SIGLEC18P, SOAT1, PRPF38B, THSD4, PBK, NOL11, IFI16, ZC3H6, GGCT, KLHL29, PSIP1, MAP7D3, CCNE2, GBP1, IDH1, LMNB1, GNL2, PRRC2C, COLGALT2, KLHL5, CEP135, PIWIL2, NEIL3, SPDL1, KIF11,
ZNF583, LHX2, TGIF2LX, RBM25, DMRT1, PCNPP1, CCT6B, TMEM267, PCDH9, AP1AR, BUB1B, MMP8, SRSF10, ZNF816, ZNF367, LETM2, ZNF839, CHAF1A, SASS6, DCK, GALNT13, NEDD1, CGREF1, MGAT5B, SPART,
THOC1, PLK4, SCARA3, ZFY, EZH2, ZCCHC9, MPP7, PTX3, STK39, RASAL2, PI4K2B, ZFP36L2, COL10A1, TCAF2P1, LACTB2, BTBD8, TMEM123, PAXIP1, TMEM200C, LYAR, KCNH4, PPP1R9A, TRIM74, SLC7A11, CREG1,
ESRP1, THUMPD2, SIRT1, AC009967.3, BLMH, SPX, HNRNPF, MOV10L1, DEK, ERCC6L, ANP32E, PMAIP1, USP43, ULBP1, ANKRD20A4P, DDX3Y, ANXA8L1, CD22, CT45A10, ELAC1, HNRNPA1L3, ACVRL1, NUSAP1, TTC13, CD83,
SKA3, SLC25A13, AADAT, EEA1, EIF3J, DIS3L, NOL8, CH507-9B2.4, TXNRD3, DNAJC25-GNG10, ALX1, DDX10, KRCC1, DNAJC9, IL7, SNX25, TTC19, SIGLEC9, XKR3, TMEM132B, VIP, ZNF256, KLHL4, KIAA1586, LRP8,
PAQR3, ZACN, FABP5P7, F8A1, EXO5, KAZN, COL17A1, MARCHF7, RGS6, CACYBP, RIOX2, CHADL, BNC1, MBP, WWC3, WDR43, FBLN7, ABCG2, GALNT12, FAM107B, KDM5D, MELK, NLGN4Y, BCL2, TSHZ1

Gene list: Transcriptome-Wide Editing Adar3 U87 GSE154861 1
Study: GSE154861
